# CPC010 MCF7 6H-mw-ras12-10.0

Organism: Homo sapiens
Source: Enrichr library LINCS L1000 Chem Pert
Set type: genes differentially expressed after treatment with a drug or compound
Resource: https://clue.io/

Up-regulated or higher (129):
- ABAT (4-aminobutyrate aminotransferase)
- ABCA1 (ATP binding cassette subfamily A member 1)
- ADCY2 (adenylate cyclase 2)
- ADH5 (alcohol dehydrogenase 5 (class III), chi polypeptide)
- AGER (advanced glycosylation end-product specific receptor)
- AMZ2 (archaelysin family metallopeptidase 2)
- ANKRD12 (ankyrin repeat domain 12)
- ANP32A (acidic nuclear phosphoprotein 32 family member A)
- AP1M2 (adaptor related protein complex 1 subunit mu 2)
- APBB2 (amyloid beta precursor protein binding family B member 2)
- APEH (acylaminoacyl-peptide hydrolase)
- ARHGAP25 (Rho GTPase activating protein 25)
- ARHGEF3 (Rho guanine nucleotide exchange factor 3)
- ARID1A (AT-rich interaction domain 1A)
- ARL4C (ARF like GTPase 4C)
- ARL6IP1 (ARL6 interacting reticulophagy regulator 1)
- ASF1B (anti-silencing function 1B histone chaperone)
- ASMTL-AS1 (ASMTL antisense RNA 1)
- ASRGL1 (asparaginase and isoaspartyl peptidase 1)
- ATP6V0E1 (ATPase H+ transporting V0 subunit e1)
- ATP6V0E2 (ATPase H+ transporting V0 subunit e2)
- ATP6V1E1 (ATPase H+ transporting V1 subunit E1)
- ATPAF2 (ATP synthase mitochondrial F1 complex assembly factor 2)
- BAG4 (BAG cochaperone 4)
- BOP1 (BOP1 ribosomal biogenesis factor)
- BSPRY (B-box and SPRY domain containing)
- C11orf71 (chromosome 11 open reading frame 71)
- C2CD5 (C2 calcium dependent domain containing 5)
- C5 (complement C5)
- C6orf62 (chromosome 6 open reading frame 62)
- CAT (catalase)
- CBLL1 (Cbl proto-oncogene like 1)
- CCDC22 (CCC complex scaffolding subunit CCDC22)
- CCDC59 (coiled-coil domain containing 59)
- CCL25 (C-C motif chemokine ligand 25)
- CCR9 (C-C motif chemokine receptor 9)
- CD40 (CD40 molecule)
- CD81 (CD81 molecule)
- CDH3 (cadherin 3)
- CDHR1 (cadherin related family member 1)
- CDK10 (cyclin dependent kinase 10)
- CDKN2A (cyclin dependent kinase inhibitor 2A)
- CEACAM7 (CEA cell adhesion molecule 7)
- CENPC (centromere protein C)
- CEP104 (centrosomal protein 104)
- CHCHD7 (coiled-coil-helix-coiled-coil-helix domain containing 7)
- CHMP1B (charged multivesicular body protein 1B)
- CIB2 (calcium and integrin binding family member 2)
- CLDN7 (claudin 7)
- CLEC16A (C-type lectin domain containing 16A)
- CLN3 (CLN3 lysosomal/endosomal transmembrane protein, battenin)
- CNGB3 (cyclic nucleotide gated channel subunit beta 3)
- CNPY2 (canopy FGF signaling regulator 2)
- COL11A2 (collagen type XI alpha 2 chain)
- CPA4 (carboxypeptidase A4)
- CRY2 (cryptochrome circadian regulator 2)
- DCAF10 (DDB1 and CUL4 associated factor 10)
- DEXI (Dexi homolog)
- DGCR11 (DiGeorge syndrome critical region gene 11)
- DICER1 (dicer 1, ribonuclease III)
- DNAH9 (dynein axonemal heavy chain 9)
- DPYSL3 (dihydropyrimidinase like 3)
- ECD (ecdysoneless cell cycle regulator)
- ECEL1 (endothelin converting enzyme like 1)
- ELAVL1 (ELAV like RNA binding protein 1)
- ELF5 (E74 like ETS transcription factor 5)
- EMILIN1 (elastin microfibril interfacer 1)
- EML3 (EMAP like 3)
- EP300 (EP300 lysine acetyltransferase)
- EPOR (erythropoietin receptor)
- ERGIC3 (ERGIC and golgi 3)
- ERLIN1 (ER lipid raft associated 1)
- ESR1 (estrogen receptor 1)
- FAM149B1 (family with sequence similarity 149 member B1)
- FBXL12 (F-box and leucine rich repeat protein 12)
- FBXO9 (F-box protein 9)
- FGF5 (fibroblast growth factor 5)
- FNBP1 (formin binding protein 1)
- FOXJ1 (forkhead box J1)
- GAA (alpha glucosidase)
- GABRB3 (gamma-aminobutyric acid type A receptor subunit beta3)
- GALNT11 (polypeptide N-acetylgalactosaminyltransferase 11)
- GARRE1 (granule associated Rac and RHOG effector 1)
- GPR22 (G protein-coupled receptor 22)
- GRTP1 (growth hormone regulated TBC protein 1)
- GULP1 (GULP PTB domain containing engulfment adaptor 1)
- HFE (homeostatic iron regulator)
- HLF (HLF transcription factor, PAR bZIP family member)
- HNF4G (hepatocyte nuclear factor 4 gamma)
- HOMER2 (homer scaffold protein 2)
- HSP90B1 (heat shock protein 90 beta family member 1)
- HSPH1 (heat shock protein family H (Hsp110) member 1)
- IGHM (immunoglobulin heavy constant mu)
- ITFG1 (integrin alpha FG-GAP repeat containing 1)
- KIAA0753 (KIAA0753)
- KIRREL1 (kirre like nephrin family adhesion molecule 1)
- KLF6 (KLF transcription factor 6)
- KLHL21 (kelch like family member 21)
- KXD1 (KxDL motif containing 1)
- LOXL1 (lysyl oxidase like 1)
- MAIP1 (matrix AAA peptidase interacting protein 1)
- MELK (maternal embryonic leucine zipper kinase)
- MPC2 (mitochondrial pyruvate carrier 2)
- NPEPL1 (aminopeptidase like 1)
- NREP (neuronal regeneration related protein)
- PKLR (pyruvate kinase L/R)
- PKP3 (plakophilin 3)
- PLXNA1 (plexin A1)
- PRB1 (proline rich protein BstNI subfamily 1)
- PRCP (prolylcarboxypeptidase)
- PRKAR1B (protein kinase cAMP-dependent type I regulatory subunit beta)
- PTK2B (protein tyrosine kinase 2 beta)
- REEP5 (receptor accessory protein 5)
- RFC2 (replication factor C subunit 2)
- RITA1 (RBPJ interacting and tubulin associated 1)
- RPA1 (replication protein A1)
- SH3BP5 (SH3 domain binding protein 5)
- SIRT3 (sirtuin 3)
- SMNDC1 (survival motor neuron domain containing 1)
- STIMATE (STIM activating enhancer)
- SYK (spleen associated tyrosine kinase)
- SYNGR3 (synaptogyrin 3)
- TMEM258 (transmembrane protein 258)
- TRIM13 (tripartite motif containing 13)
- UBE2C (ubiquitin conjugating enzyme E2 C)
- UBQLN2 (ubiquilin 2)
- UTP14A (UTP14A small subunit processome component)
- ZC3H7B (zinc finger CCCH-type containing 7B)
- ZNF586 (zinc finger protein 586)

Down-regulated or lower (68):
- AAGAB (alpha and gamma adaptin binding protein)
- ALDH6A1 (aldehyde dehydrogenase 6 family member A1)
- ALPK1 (alpha kinase 1)
- ANK2 (ankyrin 2)
- ANO10 (anoctamin 10)
- ARID3B (AT-rich interaction domain 3B)
- ATP6V0C (ATPase H+ transporting V0 subunit c)
- BTBD3 (BTB domain containing 3)
- C2orf72 (chromosome 2 open reading frame 72)
- CCDC15 (coiled-coil domain containing 15)
- CCDC40 (coiled-coil domain 40 molecular ruler complex subunit)
- CCDC81 (coiled-coil domain containing 81)
- CCL5 (C-C motif chemokine ligand 5)
- CD320 (CD320 molecule)
- CD3E (CD3 epsilon subunit of T-cell receptor complex)
- CLINT1 (clathrin interactor 1)
- COCH (cochlin)
- COMT (catechol-O-methyltransferase)
- COPB2 (coat protein complex I subunit beta 2)
- COX7C (cytochrome c oxidase subunit 7C)
- CTAGE11P (CTAGE family member 11, pseudogene)
- CTSE (cathepsin E)
- DAXX (death domain associated protein)
- DCAF8 (DDB1 and CUL4 associated factor 8)
- DHDDS (dehydrodolichyl diphosphate synthase subunit)
- DNAJB1 (DnaJ heat shock protein family (Hsp40) member B1)
- DUSP4 (dual specificity phosphatase 4)
- DUSP7 (dual specificity phosphatase 7)
- EBP (EBP cholestenol delta-isomerase)
- EPS8L2 (EPS8 signaling adaptor L2)
- FEZ2 (fasciculation and elongation protein zeta 2)
- GLRA2 (glycine receptor alpha 2)
- GM2A (ganglioside GM2 activator)
- GPAA1 (glycosylphosphatidylinositol anchor attachment 1)
- GPR88 (G protein-coupled receptor 88)
- GRK3 (G protein-coupled receptor kinase 3)
- HOXB8 (homeobox B8)
- ICAM1 (intercellular adhesion molecule 1)
- IL16 (interleukin 16)
- IPPK (inositol-pentakisphosphate 2-kinase)
- ITCH (itchy E3 ubiquitin protein ligase)
- KAT8 (lysine acetyltransferase 8)
- KDELR2 (KDEL endoplasmic reticulum protein retention receptor 2)
- KIF22 (kinesin family member 22)
- KLHL27 (kelch like family member 27)
- KLK8 (kallikrein related peptidase 8)
- LDHC (lactate dehydrogenase C)
- LGR4 (leucine rich repeat containing G protein-coupled receptor 4)
- METRN (meteorin, glial cell differentiation regulator)
- MPP3 (MAGUK p55 scaffold protein 3)
- MTCL1 (microtubule crosslinking factor 1)
- NHLRC2 (NHL repeat containing 2)
- NPAS1 (neuronal PAS domain protein 1)
- NRXN2 (neurexin 2)
- PDE4DIP (phosphodiesterase 4D interacting protein)
- PLA2G2E (phospholipase A2 group IIE)
- PLEKHH3 (pleckstrin homology, MyTH4 and FERM domain containing H3)
- PRAMEF11 (PRAME family member 11)
- PRUNE1 (prune exopolyphosphatase 1)
- SEC63 (SEC63 protein translocation regulator)
- SGF29 (SAGA complex associated factor 29)
- SHTN1 (shootin 1)
- SYNRG (synergin gamma)
- TANC2 (tetratricopeptide repeat, ankyrin repeat and coiled-coil containing 2)
- ZSCAN12 (zinc finger and SCAN domain containing 12)
- ZSCAN16 (zinc finger and SCAN domain containing 16)
- ZYX (zyxin)
- ZZEF1 (zinc finger ZZ-type and EF-hand domain containing 1)
